Organism: Homo sapiens
Source: Enrichr library LINCS L1000 Chem Pert
Set type: genes differentially expressed after treatment with a drug or compound
Resource: https://clue.io/

Up-regulated or higher (130):
- AAGAB (alpha and gamma adaptin binding protein)
- AAK1 (AP2 associated kinase 1)
- AASS (aminoadipate-semialdehyde synthase)
- ABR (ABR activator of RhoGEF and GTPase)
- ACAA2 (acetyl-CoA acyltransferase 2)
- ADAM17 (ADAM metallopeptidase domain 17)
- ADCYAP1 (adenylate cyclase activating polypeptide 1)
- ADD3 (adducin 3)
- ADH5 (alcohol dehydrogenase 5 (class III), chi polypeptide)
- ADSL (adenylosuccinate lyase)
- AFF1 (ALF transcription elongation factor 1)
- ANAPC13 (anaphase promoting complex subunit 13)
- ANKRA2 (ankyrin repeat family A member 2)
- ANKRD12 (ankyrin repeat domain 12)
- AP2S1 (adaptor related protein complex 2 subunit sigma 1)
- APEH (acylaminoacyl-peptide hydrolase)
- APOE (apolipoprotein E)
- ASPH (aspartate beta-hydroxylase)
- BRD3OS (BRD3 opposite strand)
- C1QA (complement C1q A chain)
- CAPRIN1 (cell cycle associated protein 1)
- CASKIN2 (CASK interacting protein 2)
- CCDC91 (coiled-coil domain containing 91)
- CCKAR (cholecystokinin A receptor)
- CCND2 (cyclin D2)
- CD24 (CD24 molecule)
- CD81 (CD81 molecule)
- CEND1 (cell cycle exit and neuronal differentiation 1)
- CEP104 (centrosomal protein 104)
- CFH (complement factor H)
- CHD5 (chromodomain helicase DNA binding protein 5)
- CHRNG (cholinergic receptor nicotinic gamma subunit)
- CLCNKB (chloride voltage-gated channel Kb)
- CLIP1 (CAP-Gly domain containing linker protein 1)
- CLN3 (CLN3 lysosomal/endosomal transmembrane protein, battenin)
- CLOCK (clock circadian regulator)
- CLU (clusterin)
- CNOT3 (CCR4-NOT transcription complex subunit 3)
- CNOT8 (CCR4-NOT transcription complex subunit 8)
- COCH (cochlin)
- COPZ1 (coat protein complex I subunit zeta 1)
- COPZ2 (coat protein complex I subunit zeta 2)
- CRBN (cereblon)
- CYBB (cytochrome b-245 beta chain)
- DAP (death associated protein)
- DDX28 (DEAD-box helicase 28)
- DICER1 (dicer 1, ribonuclease III)
- DMAC2 (distal membrane arm assembly component 2)
- DMWD (DM1 locus, WD repeat containing)
- DNTTIP2 (deoxynucleotidyltransferase terminal interacting protein 2)
- DOCK6 (dedicator of cytokinesis 6)
- DPM2 (dolichyl-phosphate mannosyltransferase subunit 2, regulatory)
- DTL (denticleless E3 ubiquitin protein ligase adapter)
- DTNA (dystrobrevin alpha)
- DUT (deoxyuridine triphosphatase)
- EHD2 (EH domain containing 2)
- ENSA (endosulfine alpha)
- EOLA1 (endothelium and lymphocyte associated ASCH domain 1)
- EP300 (EP300 lysine acetyltransferase)
- ERG (ETS transcription factor ERG)
- ESD (esterase D)
- ESR1 (estrogen receptor 1)
- ETV2 (ETS variant transcription factor 2)
- FASTKD1 (FASTK mitochondrial RNA regulator 1)
- FERMT2 (FERM domain containing kindlin 2)
- FOXC2 (forkhead box C2)
- GAPDH (glyceraldehyde-3-phosphate dehydrogenase)
- HAVCR1 (hepatitis A virus cellular receptor 1)
- HLF (HLF transcription factor, PAR bZIP family member)
- HLTF (helicase like transcription factor)
- HSP90B1 (heat shock protein 90 beta family member 1)
- HSPG2 (heparan sulfate proteoglycan 2)
- HSPH1 (heat shock protein family H (Hsp110) member 1)
- HUNK (hormonally up-regulated Neu-associated kinase)
- HUS1 (HUS1 checkpoint clamp component)
- IDUA (alpha-L-iduronidase)
- IFI44L (interferon induced protein 44 like)
- IFNA2 (interferon alpha 2)
- IFT122 (intraflagellar transport 122)
- IGFBP1 (insulin like growth factor binding protein 1)
- IGHM (immunoglobulin heavy constant mu)
- IL17RC (interleukin 17 receptor C)
- IL27RA (interleukin 27 receptor subunit alpha)
- INVS (inversin)
- ITCH (itchy E3 ubiquitin protein ligase)
- ITGB3 (integrin subunit beta 3)
- JMJD7 (jumonji domain containing 7)
- KDM4A (lysine demethylase 4A)
- KERA (keratocan)
- LSM14A (LSM14A mRNA processing body assembly factor)
- MARS1 (methionyl-tRNA synthetase 1)
- MECP2 (methyl-CpG binding protein 2)
- MELK (maternal embryonic leucine zipper kinase)
- MIA2 (MIA SH3 domain ER export factor 2)
- MRPL24 (mitochondrial ribosomal protein L24)
- NPAS1 (neuronal PAS domain protein 1)
- NREP (neuronal regeneration related protein)
- NSUN6 (NOP2/Sun RNA methyltransferase 6)
- NTRK2 (neurotrophic receptor tyrosine kinase 2)
- PAGR1 (PAXIP1 associated glutamate rich protein 1)
- PHGDH (phosphoglycerate dehydrogenase)
- PMM2 (phosphomannomutase 2)
- POU3F2 (POU class 3 homeobox 2)
- PPFIBP2 (PPFIB scaffold protein 2)
- PPIA (peptidylprolyl isomerase A)
- PPP2R5D (protein phosphatase 2 regulatory subunit B'delta)
- PTK2B (protein tyrosine kinase 2 beta)
- PTPRC (protein tyrosine phosphatase receptor type C)
- RBM42 (RNA binding motif protein 42)
- REG1CP (regenerating family member 1 gamma, pseudogene)
- RNF34 (ring finger protein 34)
- RRAGA (Ras related GTP binding A)
- SLC19A4P (solute carrier family 19 member 4, pseudogene)
- SMC1A (structural maintenance of chromosomes 1A)
- SPDL1 (spindle apparatus coiled-coil protein 1)
- STX1A (syntaxin 1A)
- SYNRG (synergin gamma)
- TADA3 (transcriptional adaptor 3)
- TAPBPL (TAP binding protein like)
- TBC1D1 (TBC1 domain family member 1)
- TCP11L1 (t-complex 11 like 1)
- TGFBR2 (transforming growth factor beta receptor 2)
- TJAP1 (tight junction associated protein 1)
- TRPM3 (transient receptor potential cation channel subfamily M member 3)
- UBE2C (ubiquitin conjugating enzyme E2 C)
- UGT8 (UDP glycosyltransferase 8)
- XK (X-linked Kx blood group antigen, Kell and VPS13A binding protein)
- ZCCHC24 (zinc finger CCHC-type containing 24)
- ZNF10 (zinc finger protein 10)
- ZNF586 (zinc finger protein 586)

Down-regulated or lower (59):
- CEP164 (centrosomal protein 164)
- GATA3 (GATA binding protein 3)
- DOK2 (docking protein 2)
- GM2A (ganglioside GM2 activator)
- CEP83 (centrosomal protein 83)
- SMNDC1 (survival motor neuron domain containing 1)
- NRAS (NRAS proto-oncogene, GTPase)
- DOT1L (DOT1 like histone lysine methyltransferase)
- ELF4 (E74 like ETS transcription factor 4)
- EFNA4 (ephrin A4)
- CDC34 (cell division cycle 34, ubiquitin conjugating enzyme)
- APOC4 (apolipoprotein C4)
- CXCL12 (C-X-C motif chemokine ligand 12)
- ZNF451 (zinc finger protein 451)
- NPC1 (NPC intracellular cholesterol transporter 1)
- ARL6IP4 (ARF like GTPase 6 interacting protein 4)
- XBP1 (X-box binding protein 1)
- IKBKE (inhibitor of nuclear factor kappa B kinase subunit epsilon)
- ASS1 (argininosuccinate synthase 1)
- TPD52L2 (TPD52 like 2)
- SLC35F2 (solute carrier family 35 member F2)
- GALR3 (galanin receptor 3)
- CTAG2 (cancer/testis antigen 2)
- QTGAL (queuosine-tRNA galactosyltransferase)
- C2 (complement C2)
- CCNL1 (cyclin L1)
- NFKB2 (nuclear factor kappa B subunit 2)
- GPR135 (G protein-coupled receptor 135)
- RAB27A (RAB27A, member RAS oncogene family)
- PSMB10 (proteasome 20S subunit beta 10)
- PPP1R17 (protein phosphatase 1 regulatory subunit 17)
- FGF2 (fibroblast growth factor 2)
- GABPB1-IT1 (GABPB1 intronic transcript)
- ALDH1B1 (aldehyde dehydrogenase 1 family member B1)
- ICAM3 (intercellular adhesion molecule 3)
- ACAT1 (acetyl-CoA acetyltransferase 1)
- ASGR2 (asialoglycoprotein receptor 2)
- RBMS1 (RNA binding motif single stranded interacting protein 1)
- FXR2 (FMR1 autosomal homolog 2)
- ENPP4 (ectonucleotide pyrophosphatase/phosphodiesterase 4)
- CRYAB (crystallin alpha B)
- ARF1 (ARF GTPase 1)
- ARNT2 (aryl hydrocarbon receptor nuclear translocator 2)
- CASP6 (caspase 6)
- DOCK9 (dedicator of cytokinesis 9)
- BRCA2 (BRCA2 DNA repair associated)
- DHRS2 (dehydrogenase/reductase 2)
- HTR3A (5-hydroxytryptamine receptor 3A)
- ZMYM2 (zinc finger MYM-type containing 2)
- EPB41L2 (erythrocyte membrane protein band 4.1 like 2)
- TARBP1 (tRNA guanosine 2 -O-methyltransferase TARBP1)
- SBSPON (somatomedin B and thrombospondin type 1 domain containing)
- ATP7A (ATPase copper transporting alpha)
- GRB10 (growth factor receptor bound protein 10)
- DAG1 (dystroglycan 1)
- HPN (hepsin)
- EFCAB14 (EF-hand calcium binding domain 14)
- TXNL4B (thioredoxin like 4B)
- SLC25A46 (solute carrier family 25 member 46)

Set: CPC006 PL21 6H-ct-200783-10.0
